Genes Changed In HDACi 4B Treated Vs Untreated Friedreich Ataxia Patient Blood Cells GSE30933
Mus musculus, Enrichr library HDSigDB Mouse 2021

Study: GSE30933
Set type: gene signatures collected for Huntington's disease research
Resource: https://www.hdinhd.org/

Genes (1327):
Xpc, Dlk2, Idh2, Zfp90, Zbtb3, Cmtm8, Sort1, Vps9d1, Dmac2l, Tent5c, Alyreffm7, Itpa, Ptk2, Cbx7, Gpc2, Ssb, Csnk1e, Ralgps1, Abce1, Vmp1, Stambpl1, Rell2, Tm6sf1, Tnfrsf1b, Slc29a1,
Pde12, Cldn7, Klhdc1, Tspan7, Kank3, Dock7, F5, Myl6b, Bspry, Sirpa, Pla2g4b, Itga4, Vasp, Cxcl12, Dolk, B4galt4, Tnk2, Adam28, Nkd2, Il1a, Galnt13, Traf1, Adhfe1, Nipsnap2, Cenpv,
Polr1c, Top3b, Myo5a, Dhrs13, Rtca, Osbpl11, Noxa1, Mrpl18, Napa, Icam2, Rhoq, Mamld1, Mrpl12, Nupr1, Spag7, Dnajc25, Bcl6, Tm4sf19, Cdc7, Uqcrc2, Lrig1, Ang6, Fbxo44, Phlpp2, Bloc1s6,
Srprb, Mzb1, Kcnn4, Il24, Qtgal, Plxna3, Zdhhc19, Hdac3, Ccdc32, Sgce, Armc10, Rnase4, Scarf2, Bex3, Etfa, Zmiz2, Ccdc34, Acat1, Cdrt4, Rtl6, Ttc39c, Habp4, Prc1, Yjefn3, Fbxo6,
Tnpo1, Acta2, Cyb5d1, Kdelr2, Nsun5, Extl2, Gpr171, Ttc27, Hmgcl, Vbp1, Coq10b, Asphd2, C1qtnf6, Rapgef3, Spsb3, Gfi1, Atg16l2, Mlph, Coq2, Dip2b, Sh2d3c, Nrp1, Gchfr, Rad9a, Adamtsl5,
Dtx3l, Il18rap, Mxra7, Eef1a2, Aldh6a1, Eml3, Frmd6, Rgs16, B4galt3, Mrpl32, Gdpd5, Pwwp3a, Baalc, Nktr, Acyp1, Psmb5, Fcho1, Spcs2, Rcn1, Slbp, Clec12a, Fpr1, Oas2, Pomgnt2, Ikzf4,
Tmem71, Man2a2, Etnk1, Jsrp1, Sav1, Rpl37rt, Epb41l5, Fhod1, Ap3m2, Tbl1x, Plk4, Krt75, Gpr68, Lztr1, Arhgap32, Knop1, Atl3, P2rx1, Tut4, Ppig, Pak1ip1, Dtx3, Tor4a, Bccip, Plaat3,
Fxyd2, Mapk3, Acsf2, Hebp1, Cdk9, Dennd3, Scimp, Atp6v1e2, Acp6, Ulk1, Zcwpw1, Man2b2, Nlgn2, Cdk6, Tmem169, Gprasp2, Ube2n, Fermt3, Myo7a, Btn2a2, Cobll1, Clip3, Ubqlnl, Cxcr1, Topbp1,
Slc41a3, Rad51ap1, Axin2, Itfg2, Gtf3c6, Enc1, Col6a2, Adamts6, Fgf11, Ndfip2, Kat6b, Syngr1, Arl4a, Tkfc, Ptgs1, Col9a2, Mutyh, Uckl1, Adgrl1, Hnrnpdl, Cgas, Gatb, Rpf2, Ndufab1, Upk1a,
Baiap2l2, Nav1, Klf12, Tuba1c, Gnb4, Tigar, Slc35d2, Xylt2, Sp140, Zp3, Trabd, Amd1, Ddx47, Rab2a, Cpt1c, Pou4f1, Dhdh, Lrg1, Bnc2, Pdzd7, Plekhg4, Tubb3, Nipsnap3b, Hamp2, Chchd3,
Vps13d, Plod3, Cep95, Eif4g3, Cib1, Ctif, Cdk5rap3, Acadvl, Prkcz, Pou2f1, Rras, Wdr6, Mad2l2, Rab3il1, Wnt10a, Adcy4, Dennd2c, Slc35f2, Urb2, Taok1, Fam184a, Shisa2, Atxn7l2, Echdc2, Mpz,
Prpf3, Gpr84, Nectin3, Armcx4, Flot1, Zbtb16, Slc35b1, Armc6, Cldn15, Pmf1, Sgsm2, Atp6v0e2, Tbl1xr1, Insig1, Pdia6, Cgn, Baiap2, Spon1, Gtf2b, Cmtr2, Endog, Bricd5, Taf5l, Dck, Lama5,
Epha1, Crat, Lgals9, Cfp, Slc16a11, Ovgp1, Mturn, Zdhhc24, Lxn, Tmem200a, Kctd13, Myo10, Irf1, Dyrk3, Adgre1, Nipsnap1, Emilin1, Riox1, Bcl11b, Caprin2, Kir3dl1, Tm2d1, Dnajc12, Lactb, Parvb,
Slc38a7, Slc25a34, Rtn2, Rhbdd2, Tuft1, Eml2, Tspan9, Erp27, Slc2a3, Spn, Tmem106c, Alox5ap, Alpi, Cxcr2, Szt2, Sting1, Tnnt1, Susd3, Spib, Pbp2, Cdkn2c, Galk2, Arid3b, Klrg1, Dnajc3,
Rnf157, Icos, Gpr34, Lrfn4, Ppfia3, Slk, Emd, Atf5, Adap1, Syncrip, Gspt2, Zfyve21, Fxyd7, Csnk1g2, Kcnmb1, Colec12, Fhl1, Myo1c, Tcirg1, Six5, Tuba1b, Fyco1, Telo2, Jkamp, Nrm,
Rnh1, Jup, Rbm3, Phf19, Pax8, Rit1, Rasgrp3, Nr1h3, Ppm1d, Tsen54, Lrch4, Filip1l, Sltm, Asap3, Smarcd3, Fam234a, Reck, Rhebl1, Slc25a37, Ltbp4, Arl3, Cxcr3, Rassf7, Cpsf4, Pofut2,
Npdc1, Ppp1r13l, Gprasp3, Ell2, Cox19, Arpin, Pttg1, Nog, Hspa2, Osgin1, Ocel1, Mx2, Pir, Ddx24, Srebf1, Iqgap3, A4galt, Isyna1, Ypel1, Irf3, Nrgn, Nipal3, Cpne8, Smg7, Nip7,
Tcfl5, Slc2a8, Ier5, H2bc12, Fbln5, Pnpt1, Cdv3, Poglut3, Ywhab, Sh3bgrl2, Cr2, Zbtb48, Esf1, Nsdhl, Rnft2, Spast, Gpn1, Flywch1, Psma4, Larp7-ps, Cdcp1, Psrc1, Pdzd4, Ndufa9, Siglecl2,
Denr, Angptl6, Reep6, Sox8, Alkbh8, Nme3, Crygs, Trpt1, Mtif2, Ppm1n, Mrps35, Gtf2f1, Dnah1, Mrps28, Sparc, Sh2d1a, Cacna1f, Ptov1, Il18r1, Mrpl54, Gnrh1, Ypel4, Fndc11, Adck1, Txlnb,
Abi1, Rala, Ppp2cb, Kctd17, Ppp1r12c, Pcgf2, Grin3b, Baiap2l1, Atp2a2, Amdhd1, Plxnb1, Plek, Patj, Itga5, Rpe, Cxcr6, Tnfsf4, Dph2, Atp6v1f, Il16, Hemk1, Sgpl1, Plekhg2, Gsto2, Cnot12,
Jag2, Rab5c, Rnf135, Cnpy3, Prcc, Vamp1, Pemt, Hsf4, Mapk8ip3, Wdr33, H3c13, Fgf9, Ipo7, Unc45a, Coa4, Bloc1s5, Snx5, Clk1, Prr7, Fuom, Hapln4, Slc26a6, Tcea3, Exosc3, Vcl,
Amt, Mypop, Dhrsx, Mrto4, Asns, Tpst1, Ttc21a, Tyk2, Btbd1, Id2, Pes1, Blzf1, Pced1a, Adora3, Mecp2, Ppp1r16b, Ddt, Tbcd, Spg7, Nmb, Npas1, Cldnd2, Lrrc56, Hint3, Timm21,
Ano8, Pgls, Lpcat4, Trip10, Chst12, Lypla1, Cbr3, Srrt, Tmem141, Samhd1, Trim69, Myh10, H2aj, Pilrb2, Snrpf, Exosc6, Golga7b, Tnfsf13, Ankzf1, Tomm20, Slc25a24, Samd14, Rgl2, Acacb, Cntnap2,
Mapk1, Lancl2, Ripk3, Lhx2, Fam181b, Spcs3, Mapre3, Plekha5, Ccdc14, Pbdc1, Mib2, Me2, Asprv1, Bag4, Myo1a, Zpr1, Dis3l, Zmpste24, Cct3, Icam4, Kcnj5, Fcsk, Mboat7, Arhgap25, Prrt3,
Fads3, Caly, Gtf2ird2, Nod2, Maoa, Txndc15, Ufc1, Cntnap1, Tmc4, Bmp2k, Polr2m, Guf1, Pold4, Ypel3, Cnfn, Tnfrsf17, Phactr1, Mical1, Tmx1, Pkd2l1, Pdlim7, Fzd3, Map3k6, Mrpl55, Tmub1,
Akap17b, Tpcn2, Vps35, Bcl9, Tm7sf2, Map4k2, Slc22a17, Spint2, Sh2d2a, Muc1, Cyfip2, Ckb, Snrpn, Odad3, Pfkm, Mcemp1, Slc2a9, Lgals6, Kmt5c, Layn, Nt5dc2, Il6st, Kifc2, Hcfc1, Kctd21,
Slc6a6, Mtarc1, Arl15, Cdk2, Egr1, Cers4, Ecrg4, Gemin6, Dnajb11, Prkaa1, Rfx2, Galr2, Ubtd1, Nfe2, Trpc1, Eno2, Steap3, Sgk3, Lzts3, Wrap73, Qdpr, Mxd1, Tuba1a, Pros1, Iqck,
Lpin2, Zbtb5, C1rl, Atp23, Plcg1, Def8, Phf13, Syne4, Btk, Vwf, Prickle1, Aldh5a1, Arsb, Fech, Scarb1, Gnl1, Cyp20a1, Rarres1, Ffar2, Mrpl15, Pcolce, Rasal1, Itpr3, Ces4a, Ap1b1,
Wdr59, Efemp2, Tmem44, Gzma, Ufm1, Lamtor4, Ipo4, Ica1, Fez2, Cdk18, Gse1, Xpnpep2, Pfdn6, Dhrs4, Dars2, Osbpl10, Gas2l3, Hacd4, Crocc, Mcm7, Gfm1, Sytl2, Ccdc136, Lsm12, Pgghg,
Dcun1d1, Gar1, Nrtn, Crip2, Strap, Heatr3, Cd302, Ppcs, Gcdh, Snrnp70, Sub1, Tmem158, Stx16, Arhgap33, Mrgbp, Itm2c, Slc18b1, Clybl, Rasgef1a, Trnp1, Naaa, Myo1d, Tjp3, Ap4b1, Glipr2,
Plpp3, Naga, Zmynd11, Smad3, Vps29, Ccnyl1, Hdhd3, Map3k20, Hcfc1r1, Fam91a1, Dll1, Fuca2, Slc25a23, Mydgf, Wfs1, Kiss1r, Tcea2, Mfge8, Ccr9, Laptm4b, Apba3, Galnt1, Nrp2, Pias3, Cubn,
Rabac1, H2bc15, Rps6ka4, Mrpl50, Nphp3, Tmem192, Pan2, Slc29a3, Gdi2, Dnhd1, Mpzl1, Pfkfb4, Capn11, Cercam, Dact3, Sirt4, Micos13, Sptlc1, Lacc1, Susd4, Dnm1, Wdr27, Babam2, Mllt6, Armcx2,
Eno3, Pus7, Dnajb2, Pigw, Tlcd3b, Wdcp, Llgl1, Prxl2a, Pdpk1, Ccnd1, Cdh23, Polr2d, Resf1, Mex3b, Casd1, Lactb2, Itgb1bp2, Bsdc1, Septin4, Cep68, Cenpe, Gng8, Clec5a, Esr1, Itgam,
Il3ra, Gpat3, Amot, Colq, Spats2l, Mars2, Hip1r, Tead2, Mrpl9, Pabpc4, Bmerb1, Slc30a1, Pccb, Kcnd1, H2bc21, Cd96, Atp6v1h, Setdb2, Tbc1d2b, Slc25a46, Map3k12, Hook2, Vamp5, Cct6a, Vcp,
Tmem175, Grwd1, H2bc14, Vdac2, Atp6v0a2, Cetn2, Trim46, Stpg1, Pdia5, Crip1, Rbm28, Khnyn, H2bc6, Rab11fip5, Sidt2, Card19, Afg1l, Rsbn1l, Tmem14a, Mphosph6, Anapc13, Wac, St8sia1, Nudt10, Tubb4a,
Pfkp, Nans, Rps6ka5, Dok2, Lrrc20, Cwc27, Otud4, Septin6, Camk2n1, Psmg1, Mgp, Rtn4r, P4ha2, Mbd6, Igfbp4, Cpeb3, Snai3, Asb6, Myo1g, Fbln7, Enoph1, Elapor1, Dmac1, Stmn3, Dnm1l,
Ptp4a3, Stard10, Spry1, Ebna1bp2, Cenpp, Cers2, Hnrnpa3, Slc25a40, Gabbr1, Gtf2h3, Mdc1, Strada, Izumo4, Wnt10b, Gamt, Frs3, Pnp, Bnipl, Tsen34, Capn12, Ncoa4, Cnih1, Map3k7cl, Cnpy4, Mtmr11,
Rundc3a, Adi1, Commd10, Pde6h, Plekhb1, Abca7, Cd70, Rbmxl1, Nras, Kcnk13, Bckdha, Mipep, Dpp3, Prdm8, Mapk6, Mst1, Gripap1, Plod1, Snx4, Alg14, Elane, Pcsk5, Bmyc, Alpk2, Sf3b1,
Ltc4s, Card10, Csad, Bcorl1, Hsd17b6, Fyn, Tnfrsf21, Upp1, Gzmk, Col18a1, Rp2, Thrap3, Rpl39l, Garre1, Dgka, Alg13, Mvd, Ndufb5, Rims3, Calml4, Stat4, Gpc4, Akap8l, Rinl, Mfsd12,
Rdh5, Myadm, Myom1, Elovl1, Slc44a1, Pkn3, Ednrb, Pcsk1n, Cel, Mettl1, Thoc6, Cep85, Phldb1, Ddit4, Lmbr1l, Tmod4, Drap1, Bicdl1, Otud5, Nop16, Rbm33, Ptpn7, F2rl1, Tspyl2, Qpct,
Ahrr, Praf2, Sh3gl1, Metrn, Slc1a5, Prrt2, Mthfd1, Synm, Cdc42ep5, Wdr54, Htra1, Tor3a, Fbxo28, Nabp1, Ak1, Stard5, Mrpl1, Plxnc1, Fermt2, Glul, Ntn5, Fez1, Ctla4, Mt3, Itga3,
P3h1, Cd6, Nt5c3b, Ppid, Cldnd1, Mrc1, Odc1, Syp, Actn4, Supv3l1, Nlrp12, Plac8, Eif2b3, Swap70, Smarcb1, Cst6, Fsd1, Adarb1, Mat2b, Rbmx, Cplx1, Dgat1, Rps21, Elovl4, Tafa1,
Sh3bp4, Slco4c1, Mllt11, Adgra2, Nln, Nfxl1, Taf1d, N4bp2l2, Pmch, Tspan3, Rmdn1, Sh3glb1, Pstpip1, Cmtm4, Crlf3, Syngr3, Wdr12, Susd1, Yif1b, Tut1, Mpdu1, Fgfrl1, Blnk, Paxx, Rab10,
Dusp16, Tceal9, Hsph1, Lep, Bcat2, Nmrk1, Pomt1, Trib3, Lsp1, Ahdc1, Lypd3, Pam, Spryd4, Trim7, Cdc42ep4, Spsb1, Radx, Epas1, Cd84, Naa10, Wbp1, Plxdc1, Cyp2s1, Pth2, Cavin1,
Ppp1r35, Ppp2r3c, Gna12, Accs, Cfap410, Mex3c, Cd5, Lin9, Fbxl16, Rogdi, Nrbp2, Tmem145, Jarid2, F12, Gosr2, Slc35a2, Them6, Kif5b, Cyp2r1, Rrp12, Fxyd1, Zdhhc11, Rsrp1, Tspan4, Alg8,
Sucla2, Pold3, Fah, Abca3, Srpk2, Deptor, Trpv2, Abhd8, Rab3ip, Zscan18, Prpf38a, Lclat1, Slc29a2, Clhc1, Golim4, Kcnh3, Spink2, Sipa1l2, Dennd6b, Lta4h, Ctsk, Acox1, Serpini1, Snrpc, Slc48a1,
Apbb3, Gbe1, Morc4, Als2cl, Syt11, Tmem268, Mmadhc, Aldoc, Gdpd3, Foxc1, Slc20a2, Rgs11, Tsen2, Scmh1, Coprs, Hyou1, Bpnt2, Tmem126a, Efna1, Sp100, Arl2bp, Dnajb12, C1qbp, Sec31b, Mrps7,
Cpt1b, Gtf2f2, Trpm4, Mrpl43, B9d2, Coro6, Podxl2, Speg, Fos, Tmem9, Ptrhd1, Arhgef2, Fbn2, Prkab2, Pole3, Gpatch4, Sarm1, Aen, Ctc1, Epc1, Fam193b, Itgb7, Piezo1, Pnpla7, Ndc1,
Sucnr1, Ablim2, Plekhg3, Rrp15, Srrm2, Rexo5, Fmnl2, Rad21, Neil1, Banf1, Ddx10, Col7a1, Icam5, Sgsm3, Zgpat, Zmynd15, Selenom, Ephb6, Pcnx2, Tubg2, Hsp90aa1, Uhmk1, Sema4f, Ybx1, L3hypdh,
Pidd1, Pdhx, Bivm, Pnma2, Pacsin1, Ift74, Ndufs1, Crtap, Txndc17, Crybb1, Robo3, Frmd4a, Plekhf1, Cfap36, Ssh3, Itprip, Hspa9, Apool, Faah, Plcd1, Tmem140, Opa3, Lyst, Mamdc4, Sfxn4,
Slc35f6, Cadm1, Stx1a, Mgat4a, Cldn12, Aco2, Son, Uchl3, Zbtb21, Oplah, Fam241b, Prxl2c, Pdia4, Rem2, Hddc3, Rab24, Sytl3, Ccnd2, Marco, Nsmf, P3h3, Cd2, Canx, Cep70, Sox12,
Iqcg, Blvrb, Nrsn2, Med27, Cep135, Fbxo2, Pgap3, Olr1, Lzts1, Tmem59l, Parpbp, Utp18, Nckap1, Adrb2, Gpx3, Nfe2l3, Pygo2, Card6, Map4k1, Rdh13, Fdxr, Dnaaf5, Fbxl15, Rpp40, Gata3,
Maged1, Lrrc1, Stag3, Dbn1, Ankrd6, P3h4, Fkbp1a, S100z, Serpine2, Rpl8, Prg2, Atp2b4, Foxd2, Dera, Foxo4, Mbtps2, Mob3b, Rnf24, Ap1g2, Rhoc, Adm2, Sv2a, Dazap2, Arap3, Uggt1,
Mettl17, Psmd14
